Organism: Homo sapiens
Source: Enrichr library LINCS L1000 Chem Pert
Set type: genes differentially expressed after treatment with a drug or compound
Resource: https://clue.io/

Up-regulated or higher (144):
- IDI1 (isopentenyl-diphosphate delta isomerase 1)
- MSMO1 (methylsterol monooxygenase 1)
- INSIG1 (insulin induced gene 1)
- CYP51A1 (cytochrome P450 family 51 subfamily A member 1)
- MVP (major vault protein)
- PHYH (phytanoyl-CoA 2-hydroxylase)
- VWA5A (von Willebrand factor A domain containing 5A)
- CD55 (CD55 molecule (Cromer blood group))
- NUPR1 (nuclear protein 1, transcriptional regulator)
- PAIP1 (poly(A) binding protein interacting protein 1)
- DDC (dopa decarboxylase)
- CRAT (carnitine O-acetyltransferase)
- MLANA (melan-A)
- HACD1 (3-hydroxyacyl-CoA dehydratase 1)
- BACE2 (beta-secretase 2)
- TESC (tescalcin)
- TCEAL4 (transcription elongation factor A like 4)
- AKR1B10 (aldo-keto reductase family 1 member B10)
- TKT (transketolase)
- SERPINE2 (serpin family E member 2)
- PROM1 (prominin 1)
- IGF2R (insulin like growth factor 2 receptor)
- OSBPL1A (oxysterol binding protein like 1A)
- ORAI3 (ORAI calcium release-activated calcium modulator 3)
- SLC67A1 (solute carrier family 67 member 1)
- VAT1 (vesicle amine transport 1)
- GSN (gelsolin)
- SATB2 (SATB homeobox 2)
- DHCR24 (24-dehydrocholesterol reductase)
- PLIN2 (perilipin 2)
- GPX2 (glutathione peroxidase 2)
- VCAN (versican)
- XIST (X inactive specific transcript)
- HLA-E (major histocompatibility complex, class I, E)
- PCK2 (phosphoenolpyruvate carboxykinase 2, mitochondrial)
- IFIT1 (interferon induced protein with tetratricopeptide repeats 1)
- ATP2B4 (ATPase plasma membrane Ca2+ transporting 4)
- DCUN1D4 (defective in cullin neddylation 1 domain containing 4)
- CYP1A1 (cytochrome P450 family 1 subfamily A member 1)
- TXNRD1 (thioredoxin reductase 1)
- TPD52L1 (TPD52 like 1)
- GPNMB (glycoprotein nmb)
- GDF15 (growth differentiation factor 15)
- POLD4 (DNA polymerase delta 4, accessory subunit)
- RNF128 (ring finger protein 128)
- ATP2B1 (ATPase plasma membrane Ca2+ transporting 1)
- IDH1 (isocitrate dehydrogenase (NADP(+)) 1)
- GALE (UDP-galactose-4-epimerase)
- TP53 (tumor protein p53)
- CTSK (cathepsin K)
- NEAT1 (nuclear paraspeckle assembly transcript 1)
- WIPI1 (WD repeat domain, phosphoinositide interacting 1)
- CYP1B1 (cytochrome P450 family 1 subfamily B member 1)
- SRSF5 (serine and arginine rich splicing factor 5)
- FADS1 (fatty acid desaturase 1)
- TF (transferrin)
- CYBA (cytochrome b-245 alpha chain)
- ASS1 (argininosuccinate synthase 1)
- PHLDA2 (pleckstrin homology like domain family A member 2)
- ZDHHC11 (zDHHC palmitoyltransferase 11)
- CTSB (cathepsin B)
- SERPINB1 (serpin family B member 1)
- ST3GAL5 (ST3 beta-galactoside alpha-2,3-sialyltransferase 5)
- SLC1A4 (solute carrier family 1 member 4)
- CRABP2 (cellular retinoic acid binding protein 2)
- FDPS (farnesyl diphosphate synthase)
- OPHN1 (oligophrenin 1)
- DUSP4 (dual specificity phosphatase 4)
- ALDH3A2 (aldehyde dehydrogenase 3 family member A2)
- PHGDH (phosphoglycerate dehydrogenase)
- SULT1A1 (sulfotransferase family 1A member 1)
- SCD5 (stearoyl-CoA desaturase 5)
- GSTA4 (glutathione S-transferase alpha 4)
- IL6R (interleukin 6 receptor)
- SLC25A4 (solute carrier family 25 member 4)
- MAP1B (microtubule associated protein 1B)
- SRD5A1 (steroid 5 alpha-reductase 1)
- DES (desmin)
- ME2 (malic enzyme 2)
- ANK2 (ankyrin 2)
- CEBPB (CCAAT enhancer binding protein beta)
- UCHL1 (ubiquitin C-terminal hydrolase L1)
- HMGA2 (high mobility group AT-hook 2)
- NQO1 (NAD(P)H quinone dehydrogenase 1)
- SLC25A16 (solute carrier family 25 member 16)
- CAPN3 (calpain 3)
- TUBA1A (tubulin alpha 1a)
- MARCHF6 (membrane associated ring-CH-type finger 6)
- SCD (stearoyl-CoA desaturase)
- MFAP5 (microfibril associated protein 5)
- FTH1 (ferritin heavy chain 1)
- FOLH1 (folate hydrolase 1)
- GNPDA1 (glucosamine-6-phosphate deaminase 1)
- CHMP1B (charged multivesicular body protein 1B)
- ITPRID2 (ITPR interacting domain containing 2)
- SLC6A15 (solute carrier family 6 member 15)
- HMOX1 (heme oxygenase 1)
- RRAGC (Ras related GTP binding C)
- TSPAN8 (tetraspanin 8)
- HMGCS1 (3-hydroxy-3-methylglutaryl-CoA synthase 1)
- LDLR (low density lipoprotein receptor)
- ITM2A (integral membrane protein 2A)
- SPP1 (secreted phosphoprotein 1)
- RHOV (ras homolog family member V)
- LGALS3BP (galectin 3 binding protein)
- BZW2 (basic leucine zipper and W2 domains 2)
- NARS1 (asparaginyl-tRNA synthetase 1)
- NIBAN1 (niban apoptosis regulator 1)
- ISOC1 (isochorismatase domain containing 1)
- GSTA1 (glutathione S-transferase alpha 1)
- RECK (reversion inducing cysteine rich protein with kazal motifs)
- KYNU (kynureninase)
- CSTB (cystatin B)
- RNMT (RNA guanine-7 methyltransferase)
- CTSA (cathepsin A)
- DEPTOR (DEP domain containing MTOR interacting protein)
- SQLE (squalene epoxidase)
- STXBP1 (syntaxin binding protein 1)
- BEX4 (brain expressed X-linked 4)
- ATF4 (activating transcription factor 4)
- ALDOA (aldolase, fructose-bisphosphate A)
- ETV5 (ETS variant transcription factor 5)
- HTATIP2 (HIV-1 Tat interactive protein 2)
- DHCR7 (7-dehydrocholesterol reductase)
- MAF (MAF bZIP transcription factor)
- PIR (pirin)
- DDX17 (DEAD-box helicase 17)
- IGFBP3 (insulin like growth factor binding protein 3)
- THBS2 (thrombospondin 2)
- GPR137B (G protein-coupled receptor 137B)
- HIRA (histone cell cycle regulator)
- SQSTM1 (sequestosome 1)
- CTSL (cathepsin L)
- CHI3L1 (chitinase 3 like 1)
- QPCT (glutaminyl-peptide cyclotransferase)
- CCND2 (cyclin D2)
- TPP1 (tripeptidyl peptidase 1)
- PBXIP1 (PBX homeobox interacting protein 1)
- AHNAK2 (AHNAK nucleoprotein 2)
- SST (somatostatin)
- GAREM1 (GRB2 associated regulator of MAPK1 subtype 1)
- NEU1 (neuraminidase 1)
- FN1 (fibronectin 1)
- ME1 (malic enzyme 1)

Down-regulated or lower (104):
MYBL1, CRIM1, TGFBR2, PBK, MARCKS, BRCA1, IGHM, MELK, CHST15, MAD2L1, TUSC3, EPHA3, JCHAIN, KRT7, NLRP2, GTSE1, ANXA3, TCL1A, NDC1, MT1M, MYBL2, TPSAB1, CAV2, BIRC5, CDC20,
TPM4, AMIGO2, GINS2, KRT13, IGKC, CD79A, POLD1, NUSAP1, NMU, KIF20A, PLXNB2, HOXB7, PDGFC, RPA3, RPA2, BTG3, PLK1, CSRP2, POLE2, CAV1, UBE2C, ODC1, CCNB2, CHEK1, DCK,
MT1F, STMN1, EPB41L2, OIP5, NRGN, RRM2, TSPAN6, CCNA2, CCN1, PRIM1, MCM10, NAT1, ARHGAP29, NCAPG, GRWD1, ID1, IGKV4-1, AUTS2, TMPO, YKT6, DPT, MRTO4, CDKN3, DLGAP5, FKBP11,
EREG, NELL2, RFC3, TOP2A, MT1E, CDC6, SPDL1, RAE1, KIF18B, CTNNAL1, CENPA, CCNF, SERPINA1, SEMA3C, RGS2, CCN2, ZMYM2, TMSB15A, PLS3, NT5DC2, RANBP1, VPREB3, GZMB, HMGB1, SPC25,
HOXB6, CDKN2C, TMX1, EFEMP1

Set: LJP007 A375 24H-WZ-4002-10
